NVP-BHG712_SNU-423
Homo sapiens, Harmonizome dataset Tahoe Therapeutics Tahoe 100M Perturbation Atlas

NVP-BHG712 perturbation in SNU-423 cell line (Tahoe Therapeutics)

Set type: drug perturbation
Association: gene-drug perturbation associations by differential expression of gene following drug perturbation
Measurement: gene expression by RNA-seq

Increased expression (100):
EEF2 MYH9 AKAP12 KCNMA1 IGFN1 LOC112694756 VIM COL6A3 CD44 LDHA GLIS3 ZMIZ1 AHNAK HLA-A CDH13 COL5A1 SFTPA2 AGAP1 NDRG1 IGFBP3 HLA-C ENO1 VEGFA HSP90AB1 BACE2
HMGA2 EEF1A1 MACF1 FLNA LRRFIP1 SMAD3 TRIO HIVEP2 IQCJ-SCHIP1 SQSTM1 BNIP3 LAMC1 ITGA2 MLPH HLA-E CALR HERC4 RND3 ABTB2 HDAC9 NHS FTH1 ANXA2 NEDD4L ZSWIM6
RPL37A RPLP1 CANX RPS4X COL4A2 HSP90B1 EIF4H PLEC RPS3 MAGI2 SPTBN1 RPL11 HSPA5 APP GRIN2A PPARD PPP1R15A RACK1 DUSP10 FRMPD4 SYNJ2 B2M RPS12 APLP2 DST
INTS6 CEP250 ABTB3 RPS8 CTSB ITGA3 HDLBP RPL3 ACTN1 EGFR PITPNC1 AFF3 TLN1 GFPT2 TMEM132D LOXL2 SMG1 TMSB4X ARHGAP22 FAM20C ITPR3 RPS2 COL6A2 THBS2 FN1

Decreased expression (100):
NAMPT, FRMD4A, SPARC, STAT1, MARCKS, BICC1, EDIL3, PHLDB2, CCNL1, IFIT2, IFIT3, PARP14, FNDC3B, HIF1A, NUCKS1, RTN4, VCL, TOP2A, ZNFX1, GAPDH, MX1, ZMYND8, UGCG, PABPC1, TANC2,
JMJD1C, ELL2, CENPF, RBPJ, PTMA, KHDRBS1, ANKRD12, SERPINE1, DLG1, ATP13A3, SBF2, EGR1, UBA6, SETD5, COL1A1, CLIC4, COL8A1, CALD1, THBS1, EXT1, EIF2AK2, VMP1, IFI16, TMEM41B, RIGI,
ARF4, UBE2E2, POLR2A, BIRC6, PTBP3, GBP1, ZNF292, IFI6, DIAPH3, YBX3, PRKD3, ARPC2, TM9SF3, TXNRD1, DCBLD2, FTL, SAMHD1, TAX1BP1, PNPT1, SCFD1, IFIH1, PFN1, CAPZA1, LRRC7, RBM39,
SOD2, ARL6IP1, PLPP6, ATRX, TPM4, NF1, CASK, PIK3C2A, ITGB1, UBE2K, RAI1, TRIP12, CD2AP, CKAP5, TNFSF10, PMP22, PTBP2, STAU1, FAM13A, PAN3, BRWD1, RSRC2, IL6ST, VPS54, FRMD5
